Gene list: CRCGN013_HEPG2_24H:F23
Species: Homo sapiens
Database: Harmonizome dataset Carcinogenome Chemical Perturbation Carcinogenicity Signatures
Description: 2,4,6-trimethylaniline 1.25 um perturbation at 24 h in HEPG2 (Carcinogenome)
Set type: small molecule perturbation
Association: gene-small molecule perturbation associations by differential expression of gene following small molecule perturbation
Measurement: gene expression by L1000 assay

Increased expression (28):
CHMP6, RPP38, LCN2, HERC6, NR1H2, SNAP25, TREM1, TBP, CXCL2, IKZF1, TIAM1, ABCC5, H2BC12, MYLK, RRS1, TCFL5, DNMT3A, NOTCH1, DIPK1A, HSPA1A, E2F2, SYCP2, SCRN1, PPARG, ATP11B,
EPHA3, SFTPB, HLA-DRA

Decreased expression (31):
ZNF586, VAT1, C2CD5, HSD17B11, CCDC86, TLE1, DHRS7, MAPK13, CCNB1, CD58, CSNK1E, NT5DC2, RNPS1, SCAND1, ZNF587B, OXA1L, FBXL12, UGDH, FASTKD5, LDHD, GOLT1B, VSIG10, SLC7A5, METTL8, KDM3A,
PCK2, NANOG, PLIN2, PCNA, PKIG, PHC1
